Organism: Homo sapiens
Source: Harmonizome dataset LINCS L1000 CMAP CRISPR Knockout Consensus Signatures
Set type: gene perturbation
Association: gene-gene associations by differential expression of gene A following perturbation of gene B
Measurement: gene expression by L1000 assay

Increased expression (250):
PROM1, GNAS, RPS4Y1, PTK2, ASPN, LAMP5, SEMA3C, ADGRF5, MBL2, COL14A1, INSR, FABP4, STK10, GOLGA8A, RGS5, MGLL, NR2F2, G0S2, DEGS1, SLC20A1, SORL1, CYP4B1, FBLN1, LAMB1, DCN,
KANK2, S100P, IGF1, SPARC, HSPB8, FRZB, MPDZ, PTGIS, NVL, COL16A1, PLXNC1, PLAT, SERPINF1, C7, TGFBR3, LHFPL6, CD302, BRD4, IFI44L, TBC1D9, RBPMS, SCRIB, PLN, SLC38A1, CDH3,
SLC43A3, SLC19A2, LPCAT1, CILP, KRT7, SCNN1A, ADGRG2, SRPX, ADH1B, REEP1, LIMCH1, SLIT2, ADCY9, PKD1P1, NDNF, GAS1, LAMA2, TFAP2C, AGR2, ASAP1, MLPH, CDS1, ITIH5, TENT5A, NBPF10,
MBOAT7, KRT19, MCAM, AEBP1, DHRS2, KCNJ15, MID1, LY6E, MYO5C, SORBS1, AMOTL2, FGFR1, COL21A1, TFPI2, BRD2, TSPAN13, THBS4, DUSP4, TIMP3, MFAP5, PLAAT3, SIDT2, PUF60, MX1, ESR1,
ZNF12, MXRA5, GNA11, SAMD4A, ACKR3, NLGN4X, COL6A2, PTGER4, CHRDL1, CHD9, CXCL1, EPB41L3, SFRP1, ATXN7, ARHGAP29, NPIPA1, LGALS3BP, PTCH1, ZNF91, ACTN4, BMPR1A, ANKRD11, SETD5, PTPN13, SCUBE2,
LMO2, VCL, CRK, DST, SETBP1, AOX1, ADAMTSL3, COL4A5, TACSTD2, SPON2, NOTCH2NLA, TOX3, DNMT1, ABCA8, IRAK1, NFIB, OGN, FBLN2, IGF2BP3, IFIT1, PPL, UBE2S, TSC22D2, FRY, SPRY1,
AMIGO2, EDRF1, SPATS2L, PNN, BST2, IL6R, BTBD3, PDGFRL, MFAP4, CRISPLD2, SH3BP4, AOC3, KAZN, BCHE, STON1, CSAD, ACSL1, FOXO3, GOLGA8H, PLXNA1, SYNJ2, SEPTIN10, MICAL1, KMT5B, PCDH17,
GPM6B, EDNRA, MYLK, ZCCHC24, KLHL23, CP, KANK1, SPRY2, MYH11, RPS6KA5, FHOD3, QPCT, DCLK1, GULP1, OSBPL10, SNRNP70, MEIS2, SLC24A3, SLC16A6, CPVL, SOBP, TLE2, KIF2A, SLC30A1, PLEKHA5,
ZBTB10, IRS1, CEP350, MTA1, EGR2, GREM1, MIR22HG, NID1, MTDH, CALCA, RNF4, RNF130, MECOM, MGP, AKAP12, DAPK1, KCND3, EXPH5, CCNA2, SRRT, WASL, PARP4, FNBP1, MAP9, FAM13B,
JMJD1C, SPRY4, LGR4, COL10A1, RYBP, ST18, TGFA, SOWAHC, FASN, EGFL6, LAMA5, LTBP2, PDPK1, RASA4, NAA15, LONP2, EMP2, NHS, STAG2, NPY1R, CSRP2, VPS28, ZBTB35, DNAJB6, SRGAP3

Decreased expression (250):
SIRT3 GLOD4 GAPDH TIMM22 MAL NTS TPD52L1 PI3 KRT5 IKBKE MAP7 KRT6B MMP12 TNNT1 CD59 RPS5 KRT6A CIAO3 RBM34 JCHAIN IGFBP2 IL32 MBD1 CHEK2 TP53I3
CSRP3 CA12 CD9 H1-0 KIFAP3 TMEM14B ADGRE1 GJA1 SAMSN1 PTPN7 NTRK2 SNX11 EPHB2 SPRR1A GLUL SERPINE2 SLN LGALS4 CNN3 TM4SF1 PSMB3 GRB7 RRAS SRGN CD52
MRPL40 KRT16 IGFBP5 DAD1 MT1G CYBRD1 S100A7 ZNF395 DEFA6 SPRR1B HMGCS2 PRKCQ ECI2 BBOX1 MYB PEA15 AK5 PKP1 CLCA1 H2AC25 SFN CYP1B1 COA3 IFITM1 CD40
DYRK4 COG5 WIF1 NOX1 CXCL13 ID3 NOP53 SCN3A EPHX2 DSG3 MAT2B SLC16A1 NME1 FOLR1 GALNT1 ADM PHB1 GLUD1 MYBPC1 PLSCR1 DEFA5 TMEM14A NUDT2 NPY CRIPT
SELENOW SERPINB2 HDDC2 RNASE6 DNPH1 DCXR ETHE1 CDH17 PPIH RNF141 DRG1 ATP5MC1 DEPP1 IRF6 MT1HL1 F12 UQCRC2 DLEU1 MT1H MT1F USH1C MRPL24 NDFIP1 ELP3 VSNL1
S100A14 NSL1 BTF3P11 SMCO4 NDUFB5 GSTO1 IFITM2 CD38 TAL1 DOK5 CORO1A PSTPIP2 ATP6V1F DAZAP2 CHI3L2 TARP CCK HMGCL MT1E PCK1 MRPL17 C11orf58 PRSS21 MT1X TFDP2
LGALS3 ADAMDEC1 STX8 CRELD2 NDRG1 SPINK4 COMMD3 COX7A2 FGGY PRKCA FNTA CALML3 SLC17A3 LYRM4 BCL11A IL15 SPRR2B HAX1 BDH2 ALOX5AP ZFP36L2 TMEM176A MRPL35 CHI3L1 EREG
ID1 PIGR COMMD10 PEX5 SEH1L GOLT1B PPP1R3C ENO1 PEX2 RPL29 GATD3 ZDHHC4 NUP37 POLB PITX3 DSP HPF1 POLR2F GAP43 IL15RA PRAME TACO1 IFT27 ALCAM UBE2L6
MED22 CEMIP UFC1 CD69 NUPR1 RPA2 HSD17B8 COPE ICAM2 RWDD2B ISG20 MRPS7 CYB5B MRPL19 PF4 FABP1 PRDX4 COX7A2L PLA2G2A MYL1 CD1B TPGS2 RGS4 FSCN1 HSBP1
APOBEC3B QRSL1 NIPSNAP1 CA11 EEF1AKMT3 A1CF PDE4B RBX1 PLEK2 FOCAD LSM1 RPA3 KRT14 C1QA DRC9 ACAA2 PEX11B AKIP1 SOCS2 RPL14 SCRG1 DPEP1 GABRB1 ANXA1 ATP5MJ

Gene set: TMCO3
transmembrane and coiled-coil domains 3.  (NCBI Entrez Gene Database, 55002)
Link: https://ncbi.nlm.nih.gov/gene/55002
